# PCBP1 (DataSet_02_115)

Organism: Homo sapiens
Source: KnockTF
Method: differential expression after knockdown or knockout of a transcription factor or cofactor; direction is not given

Most changed genes, in the source's order (500):
PKHD1L1, TINAG, CD274, MCTP1, ITGAM, UGT1A3, HECW2, PTPRD, GRIP1, JPH2, SLC1A3, NLRP12, GDNF, CCL27, CAV2, TRIM7, LY6G5C, CD27, CXCL2, PLA2G2A, REEP1, MYBPC2, CFP, KRT15, AGR2,
P2RX3, NRSN1, IL31RA, CHST6, PBX1, FJX1, NRCAM, EGF, PLAU, CDHR5, VNN3P, LAMB3, UGT1A1, ELOVL4, ABCA9, IGFN1, GULP1, KCNF1, RUFY4, LOXL1, GGN, TGFB2, DNAI4, FMOD, PDGFRA,
COL3A1, MAFB, CDKN2B, SSTR3, TPD52L1, PLA2G3, COL4A2, EGR3, TMCC2, SEMA3C, PHACTR1, RND3, FUT5, BCL2A1, ENHO, PALLD, CHI3L1, IFI44L, DENND2A, PGBD3, ATP6V0A4, PRDM1, GPR161, OTOA, SLC17A8,
DGCR6, VASH1, PIK3R3, TENT5C, TNF, IGFL4, VSIR, CDH23, DNAH6, TP53AIP1, MIP, RASGEF1B, MED12L, PRICKLE2, PRKCB, RTL9, LCN2, KRT12, DLX5, ZIC2, MUC13, MPPED1, TFF2, SHROOM4, ST6GALNAC3,
PTAFR, IL15RA, LYSMD2, CHST5, ANKDD1A, MYL11, ARHGAP40, HAL, DLX3, CPM, FGF2, GRIK4, PLA2G2F, SERPINA12, DSG4, INSIG1, MFAP3L, ITGB2, AREG, ATP1A2, NRG1, KCTD19, KCNH6, AQP6, ETV1,
TLCD3B, EFCAB5, ANK1, PPP2R3A, KLF4, HYAL4, LTK, CDH17, OTOF, EFHD1, GJA3, CXCR4, GOLGA7B, KSR2, SLCO3A1, GPBAR1, ERC2, PLA2G4C, ISM1, GUCY2C, CHAC1, KLRC2, KCNQ4, GALNT12, FSTL5,
CCDC198, ANKRD55, DYRK3, SMPD3, EREG, HIF3A, UGT2B11, UBASH3B, RGR, TMPRSS4, SHISA4, ATP2C2, DRD4, ADD2, LAMP3, OPRK1, SNPH, EPB41L4A, DUOX1, CYP1A2, C20orf144, PARP8, EPB42, AMZ1, METRNL,
P4HTM, JAKMIP3, CYP2E1, CNIH2, PAX6, TRIM31, BFSP1, TSSK4, GJB2, ARSI, PSORS1C3, BANK1, MGLL, SH2D3C, STOX2, MB, ELMO1, PGAM2, CDKN2B-AS1, FAM86B2, CYP7B1, SLC26A9, RAET1K, PCBP1, ARHGAP4,
NCF2, CHRND, CYP17A1, RPL21P28, LTB, LEMD1, FAM41C, FXYD1, DGKH, APBA1, GDAP1L1, TAL1, GABRG1, KNDC1, UTS2R, MACC1, LBH, CAPNS2, PCDHGB5, TNFSF14, PRIMA1, PHLDA2, GNRH2, CARINH, EOMES,
TANC1, SLCO1B1, EPSTI1, PODN, NUMBL, IL20RB, PDGFD, TMEM278, ADAM8, GNA14, KCNJ3, CLDN23, MAGEA9B, GRAMD1C, PRSS22, CLMB, ITGA10, BIRC3, UNC93A, MATK, PWWP3B, UCA1, RAD51AP2, UGT1A6, DSC3,
GALR3, APOC3, NPPB, CSGALNACT1, FAM89A, NHLH1, GRIN1, ODAD3, CHSY3, CREB5, MAP3K12, SELE, LAMC2, TRPM5, IL12RB2, RASL10A, KLHL4, P2RX1, CLDN16, PLCE1, CRB2, VANGL2, MAP6, WFIKKN2, ZNF843,
ATOH7, SELL, RFPL4A, AKR1C4, TSPYL2, FZD9, CRYBB2, TMEM88, RLBP1, OXTR, JUNB, BCKDHA, DNMT3L, SYTL4, VNN2, ACAP1, ULBP1, LOC613037, DIRAS1, CHRDL2, FAM169BP, RAMP1, CLCF1, SOX15, PPP1R3A,
TTPA, TPBG, TMEM63C, SLC37A1, FREY1, ACRBP, TGM4, SNX32, RPLP0P2, CER1, ALDH8A1, SCARNA2, WFIKKN1, RFX4, COL9A1, LRAT, ASPHD2, SELENOV, CPEB1, CEACAM22P, SCARNA16, SIRPB1, SPINK4, NR5A2, CMPK2,
MMP2, HEPN1, TMPRSS5, GCNT3, TEX15, ROBO2, GGNBP1, BACE2, MATN3, FAM181A, RHOJ, JCAD, SPP1, TMEM82, TNNI2, TNS4, DUOXA1, SOX4, SLC6A16, PYY2, LIF, PDE11A, RBP2, FGFR1, ASPDH,
C1orf116, CAMK2A, IPCEF1, ESRP1, AMH, ATP1A3, FOXN1, SLC4A9, DPYSL3, DLGAP3, IRF6, POF1B, NFATC1, GFPT2, CCDC74B, NR4A2, CFAP251, CPA2, LGI3, TMEM158, PCDHGA3, MIR23AHG, SLC12A3, FAM180B, LOC100289473,
CNTF, FBLN5, CACNG4, PPARGC1B, SFRP5, ARAP3, RASSF6, COL11A2, DAGLA, UPP2, FBXO32, CARD9, LAG3, SECTM1, B4GALNT2, ANKRD37, RAB15, CDKN2A, CARD16, KRT13, GNG12, SLC23A1, OCLM, C2orf81, SLC28A1,
RELB, TAGLN3, SESN3, NPTXR, EPO, SLC13A2, PDZD4, SEC14L4, BICDL2, CALB2, SATB1, FSCN2, HLA-G, MGC16275, GPR3, EGFL7, ANKRD18A, GATA6, AGPAT2, TLR4, SLIT1, SLC2A6, MUC5B, AKR1B10, HAP1,
FXYD7, HCST, C17orf107, FOSL1, HOXC8, MCF2L2, CDH9, MYO18B, HEY2, PLPP2, PTGES, EPHB1, HYDIN, CTSF, SCUBE2, HIC1, ALOXE3, PNPLA1, SERPINE1, C1orf210, SERPINB8, TRIM34, SH2D5, APOBEC3D, INPP5J,
FAM111A, HSPB6, OVOL2, UPK1A, AGAP5, EGR1, ZNHIT2, KRT23, REC8, IL27, SLC1A7, CTRB1, CTHRC1, IL12A, IL15, ADAM19, MAP3K6, CAPN9, GABRR3, CCDC154, ROR1, CARMIL1, PLEKHG1, CYP39A1, CRIPTO,
TMC8, ADAT3, MMP20, GLRB, NFKBIZ, ESRRB, BICDL1, ARL4D, PNLIPRP2, CIMAP1B, MAPKBP1, C6, DUSP4, TAFA4, PCSK1N, SDF2L1, GAL3ST2, KRT19, CDH16, MYLK2, TLX2, ATP5F1EP2, FANK1, COL5A2, MFSD2B
